Organism: Homo sapiens
Source: Harmonizome dataset LINCS L1000 CMAP Signatures of Differentially Expressed Genes for Small Molecules
Set type: small molecule perturbation
Association: gene-small molecule associations by differential expression of gene following small molecule perturbation
Measurement: gene expression by L1000 assay

Increased expression (24):
SLC38A1, PTX3, TXNIP, FCGBP, CXCL8, NELL2, GJA1, VIM, CSTA, RETREG1, KRT14, AQP3, RGS1, TSC22D1, ITM2C, BTBD3, STMN2, CDH2, BHLHE41, SAMSN1, 1060P11.3, EFNB2, CD24, GAS6

Decreased expression (41):
ACAA1, ACTG2, AKAP8, ARID4B, BPHL, CDKN1B, CHEK1, CXCL12, DES, DST, EFHD1, ERBB4, EXOSC4, FABP4, FOS, GSN, HLA-DQA1, HSPA1A, ID1, IGF2BP3, INPP4B, MEIS2, MMP7, MTF2, MYH11,
NEB, NSDHL, PCLAF, PDLIM3, PHYH, PLN, POSTN, PPIC, PRR15L, RPP38, RRM2, RTN2, RXYLT1, TMEM131L, VTCN1, ZMIZ1

Gene set: BRD-K82580504_-666_MCF7_6.0_h_10.0_um
